Organism: Homo sapiens
Source: Harmonizome dataset LINCS L1000 CMAP Signatures of Differentially Expressed Genes for Small Molecules
Set type: small molecule perturbation
Association: gene-small molecule associations by differential expression of gene following small molecule perturbation
Measurement: gene expression by L1000 assay

Increased expression (57):
- ABHD2 (abhydrolase domain containing 2, acylglycerol lipase)
- AHR (aryl hydrocarbon receptor)
- ANKRA2 (ankyrin repeat family A member 2)
- APOD (apolipoprotein D)
- AZGP1 (alpha-2-glycoprotein 1, zinc-binding)
- CAPG (capping actin protein, gelsolin like)
- CCDC92 (coiled-coil domain containing 92)
- CD55 (CD55 molecule (Cromer blood group))
- CEACAM6 (CEA cell adhesion molecule 6)
- CEMIP (cell migration inducing hyaluronidase 1)
- CES1 (carboxylesterase 1)
- CFB (complement factor B)
- CFD (complement factor D)
- COPA (coat protein complex I subunit alpha)
- CPD (carboxypeptidase D)
- CRYBG1 (crystallin beta-gamma domain containing 1)
- CSTA (cystatin A)
- DAPK1 (death associated protein kinase 1)
- DDB2 (damage specific DNA binding protein 2)
- DDIT4 (DNA damage inducible transcript 4)
- DPYSL3 (dihydropyrimidinase like 3)
- DRAM1 (DNA damage regulated autophagy modulator 1)
- EGFL6 (EGF like domain multiple 6)
- F5 (coagulation factor V)
- FXYD3 (FXYD domain containing ion transport regulator 3)
- GAS1 (growth arrest specific 1)
- GDF15 (growth differentiation factor 15)
- GHR (growth hormone receptor)
- GPATCH8 (G-patch domain containing 8)
- GRN (granulin precursor)
- HADHA (hydroxyacyl-CoA dehydrogenase trifunctional multienzyme complex subunit alpha)
- HNMT (histamine N-methyltransferase)
- IFITM1 (interferon induced transmembrane protein 1)
- IQGAP1 (IQ motif containing GTPase activating protein 1)
- IRS2 (insulin receptor substrate 2)
- KCNJ2 (potassium inwardly rectifying channel subfamily J member 2)
- KLHDC10 (kelch domain containing 10)
- LCN2 (lipocalin 2)
- LGALS1 (galectin 1)
- LIMK2 (LIM domain kinase 2)
- LRP12 (LDL receptor related protein 12)
- LY6E (lymphocyte antigen 6 family member E)
- MDFIC (MyoD family inhibitor domain containing)
- MEIS1 (Meis homeobox 1)
- MN1 (MN1 proto-oncogene, transcriptional regulator)
- MTMR11 (myotubularin related protein 11)
- S100P (S100 calcium binding protein P)
- SECISBP2L (SECIS binding protein 2 like)
- SLC7A7 (solute carrier family 7 member 7)
- STC2 (stanniocalcin 2)
- SULF1 (sulfatase 1)
- TIMP1 (TIMP metallopeptidase inhibitor 1)
- TRIM22 (tripartite motif containing 22)
- TSC22D1 (TSC22 domain family member 1)
- TST (thiosulfate sulfurtransferase)
- VPS28 (VPS28 subunit of ESCRT-I)
- ZNF423 (zinc finger protein 423)

Decreased expression (51):
ETS1, KRT14, CDC25A, CKB, S100A2, UBE2S, JPT1, CCN1, EPHX1, EPCAM, FABP7, RBP1, KPNA2, HOXC10, IGLL3P, KIF20A, MAGEA6, EGFR, MAGEA3, SLPI, IGKC, BIRC5, CCNA2, IGHD, IDI1,
TGFBR2, PKN2, CRYAB, AK1, IGL, MAGEA12, EBP, HSPA1A, KRT6A, CDH1, CDC20, LRRC17, ARPC1B, AURKA, CALCA, NPY1R, SUV39H1, NEK2, TUBB4B, GUSBP11, 1060P11.3, PLK1, GLIPR1, CD24, KRT16,
SET

Gene list: BRD-K54997624_BYL719_SKBR3_24_h_3.33_um
